Gene set: BRD-K89338967
Species: Homo sapiens
Database: Harmonizome dataset LINCS L1000 CMAP Chemical Perturbation Consensus Signatures
Set type: small molecule perturbation
Association: gene-small molecule associations by differential expression of gene following small molecule perturbation
Measurement: gene expression by L1000 assay

Increased expression (65):
ACTB, C8orf33, QPRT, SLC30A10, OR7A10, STAU2, RHOA, OXTR, MPHOSPH8, CASK, ADGRV1, RAB17, RIPK2, ADRA1B, KLK11, HPN, FTL, MUC6, AK4, ARSD, CGREF1, CP, MRPL36, LIPF, CPPED1,
ACOXL, VPS13B, EIF3F, PLEKHB1, PFN1, CAPNS1, HAVCR1, IFITM1, KCNV2, ZBTB10, RAD50, SST, GABRB3, ZNF407, HNMT, EXOSC1, IL12A, ADAM10, ATP11A, POU1F1, SLC17A4, FZD5, RAD21L1, STX16, KISS1,
CDIP1, ALDH5A1, SNHG14, MSTN, GAL3ST1, ZNF682, POLR2I, PMVK, PRKCD, ARF1, NMT1, ZFAND3, GIP, TRMT44, SMPDL3B

Decreased expression (85):
- TGFBR2 (transforming growth factor beta receptor 2)
- PPP2R5E (protein phosphatase 2 regulatory subunit B'epsilon)
- CCNA2 (cyclin A2)
- MGP (matrix Gla protein)
- THBS4 (thrombospondin 4)
- BGN (biglycan)
- NCAPD3 (non-SMC condensin II complex subunit D3)
- CAST (calpastatin)
- ACAT2 (acetyl-CoA acetyltransferase 2)
- DFFB (DNA fragmentation factor subunit beta)
- ROBO4 (roundabout guidance receptor 4)
- TERT (telomerase reverse transcriptase)
- RFC5 (replication factor C subunit 5)
- PLS3 (plastin 3)
- SRGN (serglycin)
- LYZ (lysozyme)
- PLEK2 (pleckstrin 2)
- NHLH1 (nescient helix-loop-helix 1)
- CYP17A1 (cytochrome P450 family 17 subfamily A member 1)
- AGR2 (anterior gradient 2, protein disulphide isomerase family member)
- CHGB (chromogranin B)
- PKN2 (protein kinase N2)
- SLC26A10P (solute carrier family 26 member 10, pseudogene)
- S100P (S100 calcium binding protein P)
- NFATC4 (nuclear factor of activated T cells 4)
- POLQ (DNA polymerase theta)
- CLEC1A (C-type lectin domain family 1 member A)
- FNDC4 (fibronectin type III domain containing 4)
- PRRX1 (paired related homeobox 1)
- FGFR2 (fibroblast growth factor receptor 2)
- UNC5C (unc-5 netrin receptor C)
- FBXO21 (F-box protein 21)
- AP3B2 (adaptor related protein complex 3 subunit beta 2)
- AIRE (autoimmune regulator)
- MAPKBP1 (mitogen-activated protein kinase binding protein 1)
- TYROBP (transmembrane immune signaling adaptor TYROBP)
- PAM (peptidylglycine alpha-amidating monooxygenase)
- ACTR5 (actin related protein 5)
- SYK (spleen associated tyrosine kinase)
- CD40 (CD40 molecule)
- SYN3 (synapsin III)
- SSX3 (SSX family member 3)
- LYVE1 (lymphatic vessel endothelial hyaluronan receptor 1)
- PRLR (prolactin receptor)
- MADCAM1 (mucosal vascular addressin cell adhesion molecule 1)
- ACTL6B (actin like 6B)
- P2RX1 (purinergic receptor P2X 1)
- NFRKB (nuclear factor related to kappaB binding protein)
- SMARCA4 (SWI/SNF related BAF chromatin remodeling complex subunit ATPase 4)
- FSCN3 (fascin actin-bundling protein 3)
- CELSR3 (cadherin EGF LAG seven-pass G-type receptor 3)
- LOC283683 (uncharacterized LOC283683)
- SLC1A6 (solute carrier family 1 member 6)
- ARR3 (arrestin 3)
- TAF5L (TATA-box binding protein associated factor 5 like)
- ATF7 (activating transcription factor 7)
- GLS2 (glutaminase 2)
- DPF3 (double PHD fingers 3)
- C1QA (complement C1q A chain)
- IFT81 (intraflagellar transport 81)
- RARB (retinoic acid receptor beta)
- ODF1 (outer dense fiber of sperm tails 1)
- NDST4 (N-deacetylase and N-sulfotransferase 4)
- CYP4F2 (cytochrome P450 family 4 subfamily F member 2)
- NXF2 (nuclear RNA export factor 2)
- GNPDA1 (glucosamine-6-phosphate deaminase 1)
- CEP104 (centrosomal protein 104)
- SPTB (spectrin beta, erythrocytic)
- GNE (glucosamine (UDP-N-acetyl)-2-epimerase/N-acetylmannosamine kinase)
- PCSK1 (proprotein convertase subtilisin/kexin type 1)
- MRE11 (MRE11 double strand break repair nuclease)
- TACC2 (transforming acidic coiled-coil containing protein 2)
- CETN1 (centrin 1)
- GGT5 (gamma-glutamyltransferase 5)
- TFDP3 (transcription factor Dp family member 3)
- SYCP1 (synaptonemal complex protein 1)
- CRISP1 (cysteine rich secretory protein 1)
- MMRN2 (multimerin 2)
- HOXC4 (homeobox C4)
- GABRR2 (gamma-aminobutyric acid type A receptor subunit rho2)
- ECE2 (endothelin converting enzyme 2)
- PRELP (proline and arginine rich end leucine rich repeat protein)
- EPAS1 (endothelial PAS domain protein 1)
- KCND3 (potassium voltage-gated channel subfamily D member 3)
- CDC7 (cell division cycle 7)
